Gene set: GSE158438_5_v_9_lenalidomide_human
Species: Homo sapiens
Database: Harmonizome dataset RummaGEO Drug Perturbation Signatures
Description: blood cells cd4pos pd 1neg day 0 cd3pos untreated subject vs blood cells cd8pos pd day 7 cd3pos one week lenalidomide subject (RummaGEO, )
Study: GSE158438
Link: https://rummageo.com/term-search?q=GSE158438
Set type: drug perturbation
Association: gene-drug perturbation associations by differential expression of gene following drug perturbation
Measurement: gene expression by RNA-seq

Increased expression (68):
ETV3, CD8B, PHOSPHO1, TUBA4A, CD244, GGA1, MIDN, HLA-F, HOMER2, ARHGAP9, MVD, DDX39A, KLRC2, ST3GAL4, MAP3K8, MAP3K11, MPZ, BTN2A1, CCL4L2, BRD1, KLRC4, HOXB9, HEATR9, JMJD6, BTN2A2,
PSTPIP1, HOXC4, ATP8A1, CRTAM, PAFAH2, SH2D2A, NTRK1, APMAP, TRIM11, KLRC4-KLRK1, MEF2D, KLRK1, SLC17A9, MCOLN2, KLRC3, ZAP70, RRAS2, TOGARAM2, SPRED2, BHLHE40, TNF, CD8A, ACADVL, SLC1A5, TNFSF9,
ARAP2, ENC1, LY6E, KIF13B, SIPA1, YBX3, RHBDF2, ARHGAP26, GUK1, MAGI1, RUNX3, CDK18, VIT, NCR3LG1, CD8B2, SLA2, AMIGO2, CTSW

Decreased expression (57):
- RCAN3 (regulator of calcineurin 3)
- LDLRAD4 (low density lipoprotein receptor class A domain containing 4)
- CEACAM4 (CEA cell adhesion molecule 4)
- TRAPPC13 (trafficking protein particle complex subunit 13)
- FBLN7 (fibulin 7)
- MAP3K1 (mitogen-activated protein kinase kinase kinase 1)
- HMCN1 (hemicentin 1)
- LTB (lymphotoxin beta)
- FOLR2 (folate receptor beta)
- OR52N1 (olfactory receptor family 52 subfamily N member 1)
- THADA (THADA armadillo repeat containing)
- RTKN2 (rhotekin 2)
- CDA (cytidine deaminase)
- FNDC8 (fibronectin type III domain containing 8)
- CACNA1H (calcium voltage-gated channel subunit alpha1 H)
- CASK (calcium/calmodulin dependent serine protein kinase)
- EEIG1 (estrogen-induced osteoclastogenesis regulator 1)
- DGKA (diacylglycerol kinase alpha)
- TTC12 (tetratricopeptide repeat domain 12)
- TSHZ2 (teashirt zinc finger homeobox 2)
- MBTPS1 (membrane bound transcription factor peptidase, site 1)
- HGD (homogentisate 1,2-dioxygenase)
- PKIA (cAMP-dependent protein kinase inhibitor alpha)
- TBC1D4 (TBC1 domain family member 4)
- ARRDC3 (arrestin domain containing 3)
- PREPL (prolyl endopeptidase like)
- SLC22A23 (solute carrier family 22 member 23)
- ARHGAP15 (Rho GTPase activating protein 15)
- PEX11G (peroxisomal biogenesis factor 11 gamma)
- PLEKHG7 (pleckstrin homology and RhoGEF domain containing G7)
- TRAK2 (trafficking kinesin protein 2)
- ANXA10 (annexin A10)
- CNTN1 (contactin 1)
- TESPA1 (thymocyte expressed, positive selection associated 1)
- TCP11L2 (t-complex 11 like 2)
- EPHB6 (EPH receptor B6)
- CHMP7 (charged multivesicular body protein 7)
- EDEM3 (ER degradation enhancing alpha-mannosidase like protein 3)
- CD4 (CD4 molecule)
- INPP4B (inositol polyphosphate-4-phosphatase type II B)
- FAAH2 (fatty acid amide hydrolase 2)
- CNST (consortin, connexin sorting protein)
- SORCS3 (sortilin related VPS10 domain containing receptor 3)
- PLCL1 (phospholipase C like 1 (inactive))
- ZBTB25 (zinc finger and BTB domain containing 25)
- CAMK4 (calcium/calmodulin dependent protein kinase IV)
- IL2RA (interleukin 2 receptor subunit alpha)
- TCEA3 (transcription elongation factor A3)
- TIRAP (TIR domain containing adaptor protein)
- MEIKIN (meiotic kinetochore factor)
- TNFRSF10A (TNF receptor superfamily member 10a)
- AMOTL1 (angiomotin like 1)
- DENND10 (DENN domain containing 10)
- NBPF15 (NBPF member 15)
- FBXL16 (F-box and leucine rich repeat protein 16)
- PTK2 (protein tyrosine kinase 2)
- NEFM (neurofilament medium chain)
